Silenced gene: NDUFB3
Species: Homo sapiens
Database: CM4AI KOLF21J CRISPRi Gene Perturbation Atlas, Harmonizome

Up-regulated genes (236):
ACOT4, ACTN3, ACVR1C, AFG3L2, AGBL3, AGR2, AIMP2, AKR1C2, ANKS4B, AOAH, APOF, APRT, ARHGEF15, ARR3, ARRDC2, ASB9, ASCL2, ASTL, B4GALNT1, BTNL9, C11orf91, C17orf107, C19orf67, C20orf204, C5orf47,
CARF, CATIP, CATSPERQ, CCDC198, CD164L2, CD1B, CEP43, CEP70, CFAP99, CHRM3, CIAO2A, CIB3, CIROZ, CLCF1, CLDN2, CLEC14A, CLEC19A, CLEC9A, CNDP1, COL11A2, CORO6, CREB3L3, CWH43, CYP26A1, CYP2A13,
CYP2A6, DENND6B, DGCR8, DICER1, DLX2, DNAJB6, DNASE1L2, DUSP13B, DYNLT5, ECHS1, ECM1, EFCAB3, EGFL8, ENDOU, ERFL, F2RL2, FAM186B, FAM209A, FAM216B, FAM81B, FATE1, FAXC, FBP2, FETUB, GABRA4,
GABRR3, GADL1, GAL3ST3, GBP6, GCNT3, GDNF, GIPR, GJD2, GLIS2, GLYATL3, GNE, GNGT2, GPBAR1, GRIA4, GUCY2D, HAPSTR2, HAS1, HERC5, HES3, HHIPL2, HSD17B12, HYOU1, IFNK, ILDR2, INSYN1,
IRX3, IRX5, ITPKA, IZUMO3, KCNK15, KCNK3, KHDRBS1, KIF23, KLC1, KLHDC1, KLHL42, KRTAP13-4, LARP6, LCT, LECT2, LEP, LGALS14, LILRA4, LMOD2, LOC124900192, LRG1, LRRC55, LRRC61, MAGED4, MANEA,
MAPK3, MED12, MFNG, MFSD6L, MINAR2, MINDY3, MRAP, MRPL4, MRTFB, MS4A4E, NAT16, NME5, NOS3, NPAS4, NPIPA9, NTPCR, NUDT21, NYX, OLFML1, OR2A25, OR2A5, P2RY6, PARD3B, PAX2, PAX7,
PCGF3, PDE1B, PES1, PGA3, PLN, PLSCR2, PMVK, POLG, POU4F1, PPP4R3B, PRG4, PRH2, PRR15L, PRSS55, PRTN3, PSCA, PSD2, PSME1, PTGER4, PTH1R, PTPN20, RAB23, RBL2, RFPL2, RMND1,
RNPEP, RPS25, RPS7, RSPH3, SCGB3A1, SENP7, SEPTIN14, SERPINB8, SERPINB9, SFRP5, SH2D6, SLC22A13, SLC22A24, SLC24A4, SLC28A1, SLC33A1, SLC36A3, SLC39A8, SLC4A5, SLC7A13, SMCO1, SMIM43, SMPX, SP6, SPAG6,
STAB2, SUSD2, TAAR1, TAGAP, TBX1, TBX15, TCTA, TEX38, TIMM21, TMEM156, TMEM236, TMEM31, TMEM71, TMPPE, TMPRSS7, TMTC3, TPPP3, TRAF1, TRIM55, TRIM61, TRIML1, TRMT112, TRPC5OS, TSPAN15, TTC27,
TXNDC2, VWA3A, XCL1, XK, YIPF7, YY2, ZBTB16, ZBTB44, ZIC4, ZNF221, ZNF778
